Organism: Mus musculus
Source: Enrichr library RNAseq Automatic GEO Signatures Mouse
Set type: genes differentially expressed between conditions of a GEO RNA-seq study

Up-regulated or higher (250):
Abi3bp Abtb3 Acmsd Acsm3 Adh1 Adh6-ps1 Agps Ahsa2 Aifm3 Akr1c14 Aldh3a2 Aldh3b3 Alox15 Amacr Angptl7 Ankib1 Aspdh Atp11a Atrnl1 Azgp1 B3galt5 B3gat2 Baz2b Btnl12 Btnl9
C1qtnf3 C8a Cadm1 Card11 Ccl28 Ccnl1 Ces1f Ces1g Ces2h CH25-588N10.2 Chordc1 Chrm3 Chst11 Chst3 Clec10a Cndp1 Cntnap5a Col16a1 Col19a1 Col6a6 Csmd1 Ctxn3 Cyp2j13 Cyp2j9 Cyp51
Cyp7b1 Dclk2 Defb29 Depdc1b Dgkg Dgkh Dleu7 Dnajc2 Dock2 Edil3 Eif1ad3 Eif1ad7 Elavl1 Erc2 Eri2 Esr1 Etv1 Far1 Fcamr Fgd3 Fmo5 Gabrb3 Ggct Glipr1 Glis1
Gm10015 Gm14441 Gm15425 Gm15711 Gm15968 Gm17087 Gm19418 Gm20458 Gm20518 Gm28035 Gm43158 Gm4952 Gm5717 Gm6300 Gm7496 Gm7993 Gpc5 Gpr137b Grid1 Herc3 Herc4 Hnf4g Hps5 Hsd11b1 Hsd17b2
Hsd3b4 Hsd3b8 Hsd3b9 Hsf2bp Hsph1 Htt Hykk Idi1 Ifi209 Ifi44 Igf2bp1 Il34 Itgax Jakmip1 Jchain Kansl1l Kap Keg1 Kif20b Klhl8 Kyat1 Lacc1 Lama1 Lama3 Lama4
Ldc1 Ldhd Lepr Lipo2 Lipo3 Lman2l Ly6f Lztr1 Macrod2 Map3k15 Map3k7cl Mapda Masp2 Med14 Mettl1 Mmp13 Mpv17l Mro Mthfr Mtrex Myo5a Myom3 Naa16 Nedd4l Nelfa
Nim1k Nlrc4 Nlrp5-ps Nrep Hrg Nt5dc2 Ntng1 Odc1 Osbp2 Osbpl3 Parp8 Pcyox1l Pde6a Phyhd1 Pigz Pla2g2c Ppid Prkd3 Prok1 Ptpn22 Ptprc Pzp2 Rgl1 Rgs1 Rims2
Rlf Rnf24 Robo3 Rps13-ps2 Runx1 Rwdd2a Ryr2 Cd36 Sec14l3 Sema3c Sh3bp2 Skil Slc17a3 Slc22a19 Slc22a22 Slc22a26 Slc22a28 Slc22a30 Slc22a7 Slc25a21 Slc6a15 Slc6a20b Slc7a13 Slc9a8 Slco1a1
Slco1a4 Slitrk6 Smarca2 Smim10l2a Smoc1 Snhg11 Sntg2 Snx31 Socs2 Sorcs1 Spata31e3 Spats2l Srd5a2 St8sia1 Tbr1 Tc2n Tcaim Tent5a Tet2 Tfec Timd2 Tmem169 Tmem39a Tmprss9 Trdn
Trmt1l Trps1 Ttbk1 Txndc11 Uba5 Ugt2b38 Ugt2b5 Ugt8a Uqcc5 Uspl1 Vgll4 Vill Washc4 Wdfy4 Wwp1 Zbtb35 Zc3h12c Zdhhc2 Zfp442 Zfp445 Zfp568 Zfp600 Zfp991 Zmym1 Zpld1

Down-regulated or lower (250):
1810010H24Rik, Abca6, Abcb1a, Abcb1b, Abcc3, Abcc4, Abhd6, Abhd8, Acot11, Acot3, Acox2, Acsf2, Adamtsl3, Add2, Adgrf1, Afm, Agmo, AI661453, Ajap1, Ak1, Akr1c12, Akr1c13, Aldh1a1, Aldh3b1, Amdhd1,
Ang, Ankrd9, Antxr1, Apoa2, Arhgap11a, Arhgef37, Asb11, B630019K06Rik, Baat, Bahcc1, BC021614, BC089597, Best3, Bhmt, Bhmt2, Bmp1, Borcs6, C1qtnf4, Calb1, Card14, Cbr1, Ccdc166, Ccdc198, Cdhr2, Cdo1,
Cebpa, Cend1, Chil3, Ckmt1, Clca1, Col12a1, Cox6b2, Cry1, Cxcl13, Cyb5rl, Cyp26b1, Cyp27a1, Cyp27b1, Cyp2a5, Cyp2c23, Cyp2d22, Cyp2d26, Cyp2d37-ps, Dact2, Dapk2, Dbn1, Defb1, Dmgdh, Gpt, Dpys,
Eda2r, Edaradd, Egln3, Elovl6, Ephx1, Epn3, Epor, Esrrb, Fam107a, Fbxo21, Fbxo44, Fgb, Fgg, Fitm1, Fpgs, Ftcd, Gc, Glud1, Gm13237, Gm18776, Gm20547, GM43796, Gne, Gng4, Gsta1,
Gsta2, Gsta3, Gsta4, Gsta5, Gsto1, Gstt3, Guca2a, H1f0, H2ac20, H3c13, Hacl1, Hebp1, Hhipl1, Higd1a, Hk1, Hmga1b, Hmox1, Hoxb7, Hoxb9, Hpd, Hrct1, Id4, Ifit1, Ifit3, Ifit3b,
Islr2, Kank2, Klf13, Klhdc1, Klhl3, Kynu, Lgals1, Lgals3, Lgi2, Ltc4s, Lyplal1, Mab21l3, Maob, Map3k9, Marchf10, Mfsd12, Mgst1, Mgst3, Micall1, Mogat2, Mpzl2, Msh2, Mt1, Mt2, Mtarc1,
Mymx, Myof, Naip1, Nampt, Nbeal2, Ncapg2, Nfic, Nhlrc1, Nr1i2, Ear2, Oat, Oxct2a, Pappa, Pdk1, Pdxk, Pear1, Pgam2, Pik3ip1, Pik3r3, Pithd1, Pklr, Pkm, Pmm1, Prkar1b, Prlr,
Prob1, Prodh, Prodh2, Prox1, Ptprn2, Rab27a, Rab30, Rai2, Rassf3, Rhobtb2, Rnase4, Rorc, RP23-325D10.3, RP23-41B18.5, Rps6ka1, Rpusd1, Rtn4r, Rtn4rl1, S100g, Scg5, Scn1b, Sectm1a, Serpina7, Sgo2a, Sh3pxd2a,
Shld2, Slc13a2, Slc25a35, Slc26a6, Slc38a3, Slc4a1, Slc7a12, Slc8a1, Slco1a8, Smtnl2, Xdh, Sost, Sostdc1, Spink8, Sptlc3, Srgap3, Srl, Stab2, Stim1, Sulf2, Sycn, Tagln2, Tbc1d16, Tchhl1, Them6,
Tmem221, Tmem52, Tmie, Tnc, Tox3, Trf, Trpm6, Tspan4, Tssk6, Ugp2, Ugt1a1, Ugt1a10, Ugt1a2, Ugt1a8, Ugt1a9, Ugt2b34, Upp1, Uroc1, Vegfd, Wee1, Xpc, Ypel5, Zfp467, Zfp784, Zmiz1

Gene set: Glomeruli Diabetic Db Non-Diabetic GSE77717 1
Study: GSE77717
